Organism: Homo sapiens
Source: Harmonizome dataset Tahoe Therapeutics Tahoe 100M Perturbation Atlas
Set type: drug perturbation
Association: gene-drug perturbation associations by differential expression of gene following drug perturbation
Measurement: gene expression by RNA-seq

Increased expression (100):
- HSP90AA1 (heat shock protein 90 alpha family class A member 1)
- ELL2 (elongation factor for RNA polymerase II 2)
- PNISR (PNN interacting serine and arginine rich protein)
- KMT2E (lysine methyltransferase 2E (inactive))
- FMNL2 (formin like 2)
- CDC73 (cell division cycle 73)
- HSP90AB1 (heat shock protein 90 alpha family class B member 1)
- DNAJC5 (DnaJ heat shock protein family (Hsp40) member C5)
- ZNF292 (zinc finger protein 292)
- PDE4D (phosphodiesterase 4D)
- HNRNPA2B1 (heterogeneous nuclear ribonucleoprotein A2/B1)
- RPL4 (ribosomal protein L4)
- ITGB1 (integrin subunit beta 1)
- MYO1B (myosin IB)
- ACSL3 (acyl-CoA synthetase long chain family member 3)
- PRKG1 (protein kinase cGMP-dependent 1)
- MYH9 (myosin heavy chain 9)
- HSPH1 (heat shock protein family H (Hsp110) member 1)
- ABL2 (ABL proto-oncogene 2, non-receptor tyrosine kinase)
- PDE8A (phosphodiesterase 8A)
- NALF1 (NALCN channel auxiliary factor 1)
- PPP2R2A (protein phosphatase 2 regulatory subunit Balpha)
- HSPA8 (heat shock protein family A (Hsp70) member 8)
- SFPQ (splicing factor proline and glutamine rich)
- HIVEP2 (HIVEP zinc finger 2)
- DDX1 (DEAD-box helicase 1)
- HSPA9 (heat shock protein family A (Hsp70) member 9)
- CNOT2 (CCR4-NOT transcription complex subunit 2)
- GOLGA4 (golgin A4)
- NGLY1 (N-glycanase 1)
- COPB1 (coat protein complex I subunit beta 1)
- SGIP1 (SH3GL interacting endocytic adaptor 1)
- AKAP12 (A-kinase anchoring protein 12)
- RDX (radixin)
- FAM13A (family with sequence similarity 13 member A)
- MINDY2 (MINDY lysine 48 deubiquitinase 2)
- SRSF11 (serine and arginine rich splicing factor 11)
- CADM1 (cell adhesion molecule 1)
- WAC (WW domain containing adaptor with coiled-coil)
- SEPTIN9 (septin 9)
- CTNND1 (catenin delta 1)
- HIF1A (hypoxia inducible factor 1 subunit alpha)
- CCNL1 (cyclin L1)
- MBD5 (methyl-CpG binding domain protein 5)
- PDPK1 (3-phosphoinositide dependent protein kinase 1)
- CALD1 (caldesmon 1)
- FN1 (fibronectin 1)
- ITGA5 (integrin subunit alpha 5)
- MACF1 (microtubule actin crosslinking factor 1)
- SMARCC1 (SWI/SNF related BAF chromatin remodeling complex subunit C1)
- YWHAE (tyrosine 3-monooxygenase/tryptophan 5-monooxygenase activation protein epsilon)
- PEG10 (paternally expressed 10)
- KDM6A (lysine demethylase 6A)
- PPP6R3 (protein phosphatase 6 regulatory subunit 3)
- TNKS2 (tankyrase 2)
- MCL1 (MCL1 apoptosis regulator, BCL2 family member)
- MLLT10 (MLLT10 histone lysine methyltransferase DOT1L cofactor)
- DNAJB1 (DnaJ heat shock protein family (Hsp40) member B1)
- SOS1 (SOS Ras/Rac guanine nucleotide exchange factor 1)
- CNKSR3 (CNKSR family member 3)
- LRBA (LPS responsive beige-like anchor protein)
- STRN3 (striatin 3)
- ARL6IP1 (ARL6 interacting reticulophagy regulator 1)
- ANKRD17 (ankyrin repeat domain 17)
- ELF3 (E74 like ETS transcription factor 3)
- EGFR (epidermal growth factor receptor)
- RABGEF1 (RAB guanine nucleotide exchange factor 1)
- LAMA4 (laminin subunit alpha 4)
- SET (SET nuclear proto-oncogene)
- ABHD17C (abhydrolase domain containing 17C, depalmitoylase)
- MXI1 (MAX interactor 1, dimerization protein)
- DST (dystonin)
- AHNAK (AHNAK nucleoprotein)
- NCOR1 (nuclear receptor corepressor 1)
- SLC38A2 (solute carrier family 38 member 2)
- FHIP1A (FHF complex subunit HOOK interacting protein 1A)
- EPB41L2 (erythrocyte membrane protein band 4.1 like 2)
- LRRFIP1 (LRR binding FLII interacting protein 1)
- FNDC3B (fibronectin type III domain containing 3B)
- RSRC2 (arginine and serine rich coiled-coil 2)
- NPM1 (nucleophosmin 1)
- RBFOX2 (RNA binding fox-1 homolog 2)
- PRPF40A (pre-mRNA processing factor 40A)
- RLIM (ring finger protein, LIM domain interacting)
- YWHAZ (tyrosine 3-monooxygenase/tryptophan 5-monooxygenase activation protein zeta)
- VMP1 (vacuole membrane protein 1)
- CCNK (cyclin K)
- RLF (RLF zinc finger)
- ACBD6 (acyl-CoA binding domain containing 6)
- SRGAP1 (SLIT-ROBO Rho GTPase activating protein 1)
- SBF2 (SET binding factor 2)
- PLOD2 (procollagen-lysine,2-oxoglutarate 5-dioxygenase 2)
- UVRAG (UV radiation resistance associated)
- VGLL4 (vestigial like family member 4)
- YTHDF3 (YTH N6-methyladenosine RNA binding protein F3)
- SPAG9 (sperm associated antigen 9)
- NCKAP1 (NCK associated protein 1)
- FAM168A (family with sequence similarity 168 member A)
- USP47 (ubiquitin specific peptidase 47)
- ITPR2 (inositol 1,4,5-trisphosphate receptor type 2)

Decreased expression (100):
VIM, GAPDH, TM4SF1, TPT1, MT2A, TMSB10, ZC3HAV1, FTL, LMO7, CALU, RPL19, ERO1A, HLA-B, HSP90B1, JMJD1C, S100A10, RIGI, NAP1L1, AK1, PRKCA, RPL11, PDIA3, UBE2H, KRT19, SEC31A,
B2M, RPL35A, RPS19, MYO1E, GNAS, ESYT2, SLMAP, ZNFX1, ZMYND8, NDRG1, MBNL1, SRPK2, RPL34, TAF15, IFIT2, MAP2K1, TXNIP, CELF1, ZNF638, NF1, SMURF1, P4HA1, CD44, SLC38A1, SLC25A36,
AFAP1, ARHGAP21, GRB10, NFAT5, TPI1, BAIAP2L1, LIMA1, BNIP3, MAGI2, ITGA2, ZSWIM6, S100A9, CYP1B1, MDM2, PSD3, RPL23, DDX60, FLNB, RPLP0, ADAM17, AP3B1, MLLT3, MKLN1, BTG1, EZR,
TMEM165, LAMB3, NEBL, SFTPA2, RPL17-C18orf32, GCC2, MYO6, GNPDA1, USP9X, TAF1D, KMT2A, RNF149, SERPINE1, NCOA3, IGFBP3, SP100, FTH1, NME7, RPS8, PFKFB3, RPS25, RAB7A, ASPH, CMIP, CDK13

Set: Tolmetin_NCI-H2122
Tolmetin perturbation in NCI-H2122 cell line (Tahoe Therapeutics)
